CPC014 VCAP 6H-gr-231-10.0
Homo sapiens, Enrichr library LINCS L1000 Chem Pert

Set type: genes differentially expressed after treatment with a drug or compound
Resource: https://clue.io/

Up-regulated or higher (77):
- H2AZ1 (H2A.Z variant histone 1)
- OR10J1 (olfactory receptor family 10 subfamily J member 1)
- ISOC1 (isochorismatase domain containing 1)
- WDR26 (WD repeat domain 26)
- ZSCAN18 (zinc finger and SCAN domain containing 18)
- EDEM3 (ER degradation enhancing alpha-mannosidase like protein 3)
- CCDC144A (coiled-coil domain containing 144A)
- ABHD2 (abhydrolase domain containing 2, acylglycerol lipase)
- CCL8 (C-C motif chemokine ligand 8)
- APBB2 (amyloid beta precursor protein binding family B member 2)
- CDC14B (cell division cycle 14B)
- H2BC5 (H2B clustered histone 5)
- ATXN7L1 (ataxin 7 like 1)
- ARRB2 (arrestin beta 2)
- NFIB (nuclear factor I B)
- FRMD8 (FERM domain containing 8)
- CD8B (CD8 subunit beta)
- ERG28 (ergosterol biosynthesis 28 homolog)
- DNAJC4 (DnaJ heat shock protein family (Hsp40) member C4)
- PTK2B (protein tyrosine kinase 2 beta)
- EDNRB (endothelin receptor type B)
- CCR1 (C-C motif chemokine receptor 1)
- ATP2C1 (ATPase secretory pathway Ca2+ transporting 1)
- DHRS2 (dehydrogenase/reductase 2)
- CPS1 (carbamoyl-phosphate synthase 1)
- SORBS3 (sorbin and SH3 domain containing 3)
- CASP6 (caspase 6)
- ENPP1 (ectonucleotide pyrophosphatase/phosphodiesterase 1)
- CYP2A7 (cytochrome P450 family 2 subfamily A member 7)
- TRAPPC11 (trafficking protein particle complex subunit 11)
- ICAM1 (intercellular adhesion molecule 1)
- PLS1 (plastin 1)
- DDIT4 (DNA damage inducible transcript 4)
- ATF7IP (activating transcription factor 7 interacting protein)
- MKNK1 (MAPK interacting serine/threonine kinase 1)
- ANGPT2 (angiopoietin 2)
- TIPARP (TCDD inducible poly(ADP-ribose) polymerase)
- HLA-F-AS1 (HLA-F antisense RNA 1)
- ARID5B (AT-rich interaction domain 5B)
- RASA1 (RAS p21 protein activator 1)
- CYLD (CYLD lysine 63 deubiquitinase)
- ZSWIM1 (zinc finger SWIM-type containing 1)
- AMDHD2 (amidohydrolase domain containing 2)
- ZWILCH (zwilch kinetochore protein)
- PTPN12 (protein tyrosine phosphatase non-receptor type 12)
- CAPRIN1 (cell cycle associated protein 1)
- PPARG (peroxisome proliferator activated receptor gamma)
- TRAPPC6A (trafficking protein particle complex subunit 6A)
- ATP11B (ATPase phospholipid transporting 11B (putative))
- NPAS2 (neuronal PAS domain protein 2)
- AAGAB (alpha and gamma adaptin binding protein)
- AZI2 (5-azacytidine induced 2)
- LOXL1 (lysyl oxidase like 1)
- APOE (apolipoprotein E)
- GHITM (growth hormone inducible transmembrane protein)
- PRB1 (proline rich protein BstNI subfamily 1)
- MBNL1 (muscleblind like splicing regulator 1)
- VAV3 (vav guanine nucleotide exchange factor 3)
- CD6 (CD6 molecule)
- RAB11B (RAB11B, member RAS oncogene family)
- ARF4 (ARF GTPase 4)
- BLK (BLK proto-oncogene, Src family tyrosine kinase)
- ZSCAN2 (zinc finger and SCAN domain containing 2)
- NUDT21 (nudix hydrolase 21)
- IGFBP1 (insulin like growth factor binding protein 1)
- HLA-DRA (major histocompatibility complex, class II, DR alpha)
- NCK2 (NCK adaptor protein 2)
- BCAT1 (branched chain amino acid transaminase 1)
- CUL5 (cullin 5)
- AURKA (aurora kinase A)
- IL6ST (interleukin 6 cytokine family signal transducer)
- BTG3 (BTG anti-proliferation factor 3)
- ALDH1A2 (aldehyde dehydrogenase 1 family member A2)
- CCL18 (C-C motif chemokine ligand 18)
- ZSCAN5A (zinc finger and SCAN domain containing 5A)
- ARHGAP25 (Rho GTPase activating protein 25)
- ACLY (ATP citrate lyase)

Down-regulated or lower (48):
ACTB ADAMTS6 AKT1 ALCAM ARSD B4GALT7 BABAM1 CDC5L CDKN2D CPOX CRK CRYZ CX3CL1 EIF1 ELK4 ENPP4 EPS8L2 GFPT1 GYG2 HLA-DRA HTR2C HTR3A IFRD1 INE1 ITGBL1
KANSL1L KRT10 LHX1 MAPRE3 MTERF3 NASP PLEKHH3 PSMG1 RBM6 RECK REEP5 RPN2 SIGLEC8 SKIC2 SMNDC1 SPICE1 SPTAN1 TALDO1 TANC2 TGM1 TSLIG2 WASHC3 ZNF148
